Organism: Mus musculus
Source: Enrichr library Aging Perturbations from GEO
Set type: genes differentially expressed between older and younger samples
Resource: http://www.ncbi.nlm.nih.gov/geo/

Up-regulated or higher (267):
Tubb6, D6Mit97, Rgcc, Cd177, Adamtsl4, Cldn2, Pdk4, Mt1, Fam110d, Tmem82, Ccn2, H2-M2, Ccl19, Dusp6, Kif1a, Cfap52, Gbx2, Depp1, Plin2, Cxcl17, Rhoc, Ppp1r18os, S100a9, Metrn, Slco2a1,
Sprr1a, Bean1, Trim16, Cd93, Serpina3m, Cxcl13, Jmjd6, Ralgapa2, Cda, Fcgr4, Fgg, Cbr3, Agrp, 9330162L04Rik, Vsig4, Mboat1, Sectm1b, Uck2, Msln, Srm, Id1, Fen1, Adamts4, Gadd45g, Jag2,
Col18a1, Reep1, Capn5, Nos3, Prr29, Ackr5, Timp1, Gpr176, Ndufaf2, Glycam1, Gjb3, Ddit4, Mydgf, Calml4, Fxyd6, Oas2, Pa2g4, Mcam, Cpeb1, Lipf, Gch1, Tinagl1, Eci2, Lama1, Spock2,
Nes, Socs3, Chtf18, Pbp2, Nrip3, Spink1, Bok, Sfrp1, Stfa1, Aoc1, Dll1, Pkn3, Serpinb6b, Mzb1, Gja4, Edn1, Il1b, Cck, Fstl3, Orm1, Arhgdig, Map3k6, Mt2, Cyp7b1, Dctd,
Podxl, H2ac6, Zmat1, Rtl8a, Pcyt1a, Nppa, Ch25h, Stfa2, Clec4d, Cemip2, Ddx21, Ccl12, Dmbt1, F13a1, Ctps1, Ackr2, Grap, Unc5b, Cltb, Ly6a, Clip4, Fscn1, Rasl11a, Lrg1, Gp9,
Azgp1, Lcn2, Slc6a2, Cstdc4, Upp1, Scel, Syt5, Tcf23, Ccl7, Ankrd37, Foxq1, Rpl7a, Ccnd1, Garnl3, Lyve1, Msc, Ndrg1, Spp1, Itga5, Ehd1, Igfbp2, Bpnt2, Klhl3, BC048546, Xist,
Enc1, Oosp1, Plaur, Sema7a, Fkbp1a, Serpina3n, Samd5, A4galt, Spry4, Tnfrsf12a, Chst12, Fam107a, Sbno2, Psmb1, Sncg, Cpne2, Krt19, Hmgcs2, Iffo2, Ptges, Tmem252, Cfap263, Adgrl4, Pf4, Cdkn1a,
Gm7361, Gdf15, Mmp3, Fbp2, Has2, Serpina3g, Anxa1, Efhd1, Qsox1, Rtl8b, Mthfd2, Hmox1, Inhba, Hoxb7, Liph, 2200002D01Rik, Serpina3f, Reg3g, Hyou1, Dhh, Camk2n2, 6430548M08Rik, Ly6c1, Ca14, Loxl4,
Hyal2, Mvd, Vwf, Rras2, Vegfc, Pla1a, Gmds, Mxra7, Limk1, Lox, Psca, Clhc1, Mmp10, Mfsd2a, Aebp1, Nckipsd, Lrp11, Angptl4, Cxcr1, Krt18, Erdr1x, Actn1, Ighg1, Tmc5, Ankrd1,
Il3ra, Coxfa4l3, Itgb4, Nfyb, Cdk19, Ripk3, Ppa1, Fbxo2, Prss22, Phlda3, Uchl1, B3gnt3, Ccl2, Ramp3, Smarca4, Selp, Cldn4, Lrrc8c, Bcl6b, Fkbp5, Itga6, Cyp2e1, S100a10, Npc2, Akr1b8,
Pde1b, Zbtb16, Ackr1, Myrip, Cmtm4, Vat1, Sox17, Alpl, Hspa12b, Itpripl2, Pcp4l1, Medag, Ddah1, Ier3, Tie1, Glipr2, Fst

Down-regulated or lower (333):
2300002M23Rik, 2610035D17Rik, 2900054C01Rik, Loricrin, Abca8a, Acoxl, Acta1, Actc1, Actn3, Ada, Adcy8, Adh1, Agtr1a, Ahsp, AI607873, AIM1, Akna, Alas2, Aldh3a1, Alox12b, Aloxe3, Ampd1, Anpep, Antxr1, Aplnr,
Apoe, Art4, Asprv1, Atp13a4, Atp1a2, Atp2a1, AW549877, B130024G19Rik, Bex2, Bex4, Bglap3, Bmf, Bmp3, Bpifb5, Btla, C1qtnf2, C1qtnf7, Ca3, Calm4, Calml3, Camp, Capn6, Capns2, Casp14, Ccdc3,
Ccl5, Ccna1, Ccno, Cd1d1, Cd2, Cd248, Cd3d, Cd52, Cd79b, Cdh16, Cdsn, Chad, Chia1, Chil3, Chil4, Chst2, Cidea, Ckm, Clca1, Clec3b, Cma1, Cnfn, Cnr2, Col14a1, Col17a1,
Col1a1, Col1a2, Col3a1, Col4a3, Col4a5, Cox4i2, Cox7a1, Cox8b, Cpm, Cpxm1, Crct1, Csrp3, Cst3, Cstdc2, Cxcr4, Cxcr5, Cyp27a1, Cysrt1, Dbp, Ddc, Ddit4l, Defb14, Defb4, Defb6, Dgat2,
Dleu2, Dok2, Gpt, Dpt, Ear10, Ear12, Ear3, Ear4, Ednrb, Egr1, Elovl4, Eno3, Ephx3, Esm1, Etv5, Evl, Evpl, Fam162b, Fam180a, Fam25a, Fam78a, Fbln1, Fcho1, Fcmr, Fcrl2,
Fcrla, Fgf1, Flg, Fos, Frrs1, Fxyd3, Fzd7, G0s2, Gab1, Gbp3, Gkn3, Gm6551, Gm94, Gmpr, Gpr18, Gpr87, Gprc6a, Gria1, Gsn, Gucy1a1, Gucy1b1, Gypa, H19, H2-Ob, H2az2,
Hc, Hhip, Higd1b, Hspb6, Htra4, Ifi213, Ifit3, Il12a, Irgm2, Isg15, Kcne2, Klhl41, Klk10, Klk14, Klk7, Klra20, Klra3, Klra4, Klra7, Klrd1, Klre1, Klri2, Kprp, Krt13, Krt14,
Krt15, Krt23, Krt4, Krt78, Krt79, Krtdap, Lad1, Lamp3, Lce1a1, Lce1a2, Lce1b, Lce1c, Lce1d, Lce1f, Lce1i, Lce1m, Lce3a, Lce3b, Lce3c, Lce3e, Lce3f, Lck, Lgals7, Lgi3, Lipo1,
Lpar4, Lrrc17, Ltb, Lum, Ly6d, Ly6g6c, Ly86, Lypd2, Lypd3, Lypd5, Lyz1, Lyz2, Mamdc2, Matn4, Mb, Mdk, Meox1, Meox2, Mettl24, Mfap4, Mfap5, Mgl2, Mir503hg, Mmp2, Mrgprf,
Mt4, Mup2, Mybpc2, Myf6, Myh8, Myl1, Myl3, Myl7, Mylpf, Myoz1, Nccrp1, Neu2, Niban1, Nkg7, Nmu, Npw, Ear2, Nrep, Ogn, Oxct1, P2ry14, Pcdhb3, Pcolce2, Pdgfrb, Pdlim3,
Phex, Pik3ip1, Pinlyp, Pitpnc1, Pkp1, Pla2g1b, Pla2g4f, Plekhd1, Ppp1r9a, Prg2, Prickle1, Prss35, Psapl1, Reck, Rem2, Rgs2, Rnase1, Rnase2a, Rnase4, Rnase6, Rpl3l, Rprml, Rptn, Rsad2, Rsrc2,
S100a7a, Saa3, Sbsn, Scara3, Scd2, Scube2, Sdc2, Sell, Serpinb11, Serpinb12, Serpinb3a, Sesn1, Sftpa1, Sim2, Mup1, Slc27a6, Slc38a5, Slc44a3, Slc4a1, Slc7a10, Sord, Spag11b, Sprr1b, Sprr3, Tbxa2r,
Tcap, Tceal1, Tceal5, Teddm3, Tex11, Tex14, Tfcp2l1, Tff2, Tfrc, Tgm3, Thbs3, Them5, Thrsp, Tlcd3a, Tmem119, Tmem121b, Tmem204, Tnfrsf11b, Tnnc2, Tnni2, Tnnt3, Tpm2, Tppp3, Tril, Tubb4a,
Ube2l6, Ucp1, Vegfd, Vsnl1, Vtn, Wdr6, Wfdc5, Wnt2

Set: Mouse lung 3 months vs 9 months GSE27964 aging:338
Study: GSE27964
